Emedastine
Homo sapiens, Enrichr library LINCS L1000 Chem Pert Consensus Sigs

Set type: genes differentially expressed after treatment with a drug or compound
Resource: https://maayanlab.cloud/sigcom-lincs/#/Download

Up-regulated or higher (245):
BHLHE41, MMP10, AOC1, CLU, TNFSF10, FKBP5, HSPA2, GLUL, BBOX1, CAMK2N1, FOXG1, TXNDC9, RIDA, SPARC, RBM7, DHRS3, PCLAF, SUMO3, MUC16, COL6A3, AP1S2, COLEC12, SERPINA3, DCPH1, MT1E,
ETNPPL, POLR2L, CORO1A, PPP2R2B, PODXL, TRPS1, RMI1, CGRRF1, TNC, MT1F, FAM107A, LGALS3, SAR1B, PECR, RPA3, PDCD10, MPPED2, CLDN10, SPP1, PUDP, ENPP1, CXCL8, RPRD1A, PEG3, CDO1,
CD44, THBS1, CBR3, MEIS2, ROBO1, TPM4, DHFR, EIF2S3, IL1RAP, IFITM3, CFI, PIGP, ADGRL2, SRPX2, NR2F1, OAT, SPARCL1, LAPTM5, EMX2, VSNL1, GPR37, DMD, AZIN1, HPD, DOK5,
GSTO1, TUBB, GOLT1B, DCUN1D4, SDHD, APOC2, CX3CL1, MAT2B, CD53, MAOB, ACTA2, CD14, SELENOT, TFPI, NSA2, SORL1, CCNB1, IDH2, LYN, TF, TUBB2A, TYRP1, TMOD1, IER3IP1, LY86,
ACAT2, RAMP1, NMI, FDX1, TLK1, PROM1, SYBU, POSTN, CD93, MT1H, PTX3, CD58, HPRT1, PBK, DUSP2, F8, CDKN1B, IQGAP2, HTR2B, GGH, GAS1, YIPF5, GATM, PLSCR4, NPHS2,
IFITM2, SERPINA5, ABCG2, MOXD1, PLPBP, IL6ST, SPATS2L, GALNT6, ARHGAP26, THBS4, FGF1, NDP, ZBTB10, CARMIL1, MREG, ISOC1, SPIN1, IL17RB, PLP1, MT1HL1, ADA, AGT, IFRD2, AK4, BAG2,
ARHGDIB, QPRT, WFDC2, GNG5, BAALC, SERPINF1, TGFBR3, B3GNT2, ASS1, CDC14B, COMMD10, NDUFB11, MAP2K6, CHI3L2, PTN, MATN2, EYA2, SASH3, SOBP, CRYZ, TRIM22, ASRGL1, DPY19L4, PSMD10, DNTT,
NREP, LTF, A2M, SELENOP, SDC2, CD164, IFITM1, SERPINA1, KRT19, TMT1A, RPP40, TMEM14A, NME5, TAF9, PAMR1, PPP1R3C, ELOVL2, FCGBP, PIPOX, GBE1, CLIC4, SMC1A, GPM6B, CCNG1, CDH2,
MSRA, DNAJB9, SLC2A10, HIGD1A, LAMP5, B2M, CSRP2, RHEB, ID4, SCRG1, EIF5, LPXN, KCND3, S100B, CHL1, NEK4, ADD3, CD74, GUCY1B1, CYBA, TSPAN5, ITM2C, DAAM1, LIPT1, PMP2,
PIR, NAT1, GLDC, NRN1, ANP32B, RBP1, PAH, RBBP4, CP, SOSTDC1, FERMT2, ESR1, ZIC1, SCGB2A1, DKK1, PLCB1, LMO2, CLIC1, TMEM176B, GMDS

Down-regulated or lower (241):
ABCC3, ABLIM1, ACSL1, ACSM3, ADAMDEC1, ADARB1, AKR1B1, ALCAM, ALDH2, APOD, APP, AQP3, ARG2, ARHGEF4, ARNT2, ASNS, ATP8A1, AZGP1, AZU1, BANK1, BRD1, BTBD3, C4BPA, CACNA2D2, CASP10,
CCL19, CCNL2, CCR2, CD19, CD1E, CD40, CD55, CD8A, CDC25B, CDH1, CDH17, CDIPT, CDK5RAP3, CEACAM6, CEBPB, CFD, CFTR, CHAC1, CHGB, CIAO3, CKM, CLC, CLCA2, CLGN, COL9A2,
COQ8A, CPA3, CRCT1, CRISP3, CSF2RB, CSTA, CTBP2, CXCL11, CXCL9, DDX3Y, DGCR2, DGKD, DHDDS, DNAJA3, DNAJC12, DOCK9, DSG1, EEF1A2, EIF1AY, ELANE, EML2, ENO3, EPHA3, ERBB3, ESYT1,
EXOC7, EXT1, FABP4, FAM50A, FBXW12, FKBP1A, FKBP4, FOXO1, G6PD, GABRE, GCNT3, GDF15, GDI1, GIMAP4, GOLM1, GPD1L, GTF3C1, GZMA, GZMK, HDC, HIP1R, HLA-DMB, HNRNPA1, ID1, IFT122,
IL11, IL18, IRS2, ITGA3, JADE1, JCHAIN, JUP, KCNK3, KCNS3, KDM5D, KIAA0930, KLF5, KLHL9, KLK3, KRT14, KRT16, KRT17, KRT18, KRT7, KRT81, LDOC1, LGALS2, LGALS4, LIMCH1, LPCAT1,
MAGEA3, MAGEA6, MAGEB2, MALL, MAP3K5, MAP7, MAP7D1, MAPK8IP3, MEST, MET, MLPH, MMP2, MORC2, MPRIP, MS4A1, MS4A3, MTCL1, NDUFS2, NETO2, NFATC3, NINL, NIT1, NKX2-1, NMU, NNMT,
NOTCH2, NUMA1, NUPR1, NVL, ORC1, OS9, OSBPL10, PACSIN2, PAFAH1B1, PBXIP1, PCDH9, PDK4, PFKM, PILRB, PKP1, PLAAT3, PLCB3, PLXNB2, PMM2, POLG2, PPL, PPOX, PPP3CA, PRAME, PRG2,
PRKCZ, PROCR, PRSS3, PRTN3, QPCT, RABEP2, RHCG, RRAD, RTL8A, SEC24C, SEMA3C, SERPINE2, SFN, SFTPB, SFTPD, SH3BGRL, SHC1, SIDT2, SIK1, SLC25A14, SLC38A1, SLC6A8, SLC7A5, SLC7A7, SMARCC2,
SMG7, SPG7, SPINT2, SPRR1B, SRRM2, STC2, STIP1, STK32B, SULT1C2, SUN1, TAX1BP3, TCF4, TCF7L2, TENT4A, TES, TFF1, TFF3, TGFA, TGFBI, TGM3, TLR4, TM4SF20, TMPRSS2, TPD52, TPSAB1,
TPSB2, TRAPPC3, TRIB3, TSC2, TTN, UGT8, UPF3A, VPS35L, WDR13, WSB1, ZDHHC11, ZNF117, ZNF146, ZNF160, ZNF586, ZNF750
